# BRD-K14732209

Organism: Homo sapiens
Source: Harmonizome dataset LINCS L1000 CMAP Chemical Perturbation Consensus Signatures
Set type: small molecule perturbation
Association: gene-small molecule associations by differential expression of gene following small molecule perturbation
Measurement: gene expression by L1000 assay

Increased expression (167):
IL37, PEG10, FLRT3, IL36RN, PROS1, NGFR, IL36G, RNF5, ABCA8, LCE2B, PPP2CA, NEFM, TIMM23, ASCC3, SGCE, DDX11, ANK2, KLK7, EDNRB, FBLN5, OGFOD1, TIPARP, SERPINA5, UBE2N, ASS1,
TSLIG3A, GOT1, DCHS1, HYAL1, TNNI1, CHAC1, HPSE2, LGALS3BP, SERPINA3, ELOVL4, CDK7, ACSL4, SEL1L, HADHB, IKZF5, CELF2, TMED5, MMP10, PREPL, CFB, NEU1, CCNA1, WIPI1, SNRPB2, ENDOD1,
SCGB1D2, PSAT1, RND1, NTRK1, PLAAT3, AADAC, TNNC2, SH2D3C, PPEF1, LY96, NUP93, RTN2, PGRMC1, SCGB2A2, HSPA4L, UCHL3, SORT1, ACTA1, MTRR, MYOZ2, CHPT1, UBFD1, PANX1, HSPA6, MYBPC1,
MICU1, PRKAA1, DHCR24, MOAP1, PREP, RAB33B, NAT1, TNNT2, DYNLT3, NR4A2, JAM2, RAP1A, ATP6V1B1, ITPR2, PLA2G15, PCSK6, ABCA12, NQO2, APOA1, YIPF4, RAP1GDS1, ARMCX3, TLR2, KRT75, PPP1R15A,
TBCB, NFIL3, AZGP1, PLAT, TAC1, TEAD1, BCCIP, SULT1C2, RNGTT, NUP88, ST6GALNAC5, CTH, ATP1A3, CNTNAP2, TOR1B, FCGR2B, CD72, SARS1, SEC24C, RPS27L, CDSN, GALNT10, DNAJC12, HSPA12A, CCDC69,
NGRN, ITGA4, BLK, RUNX1T1, GAS7, PKIA, DYRK3, CYB5R1, TPM3, STK17A, EPB41L3, MYL11, BCKDHA, IL6ST, CEPT1, TLR7, BBOX1, HSD17B8, MYH3, SNRNP27, RBMS3, SH3BP5, CPSF6, TEX11, MPZL1,
FER, NKAIN1, UFM1, GLRX2, AVL9, ARPP21, LY6G6C, FGF13, CXCL12, IFI6, TNFRSF10B, PTGER4, MTUS1, LAMA2, SHOC2, CRIPT, ATF3

Decreased expression (239):
GPR132, ZNF692, SLC26A10P, CBFA2T2, HOXD11, ZBTB14, COMT, CSGALNACT1, LOC155060, CEBPD, NINL, SLC25A6, NPRL3, NXPH3, MEPE, ACOT11, KLHL22, FAM120C, KIF18B, QTRT1, PLEKHA2, POLE, MUS81, BMP8A, MORC2,
ERCC3, AGBL2, MNX1, MYO5C, KEAP1, TRAPPC9, FOXG1, DMP1, DYNC1I1, FUT9, NEIL1, DSCR4, DENND4C, CDCP1, HGSNAT, MKS1, ZNF74, KLF3-AS1, ACTR8, INTS1, MSL1, HIP1R, OLIG2, ICE2, EIF4ENIF1,
TXNRD2, SETD4, NPHP4, EML3, PBX1, TSPOAP1, RAB25, INTS5, BARX1, LDHB, POM121L9P, CEP290, IDUA, GALNT14, DPY19L2P2, HIRA, SCMH1, ZNF276, POMZP3, TOP3B, PERP, PRTN3, DHX35, TAF4, PARP16,
NFRKB, SRRM1, CPSF1, TLE2, GGA1, ELANE, FAM153A, ZNF282, RAD52, MZT2A, SETDB1, TMED1, UCKL1, LY6G5C, TCFL5, MLLT3, TMEM134, NSUN5P1, KLRG1, RHOT2, TTC4, IFT74, TJAP1, TMEM63A, HOXA10,
ZNF248, ZFP64, PKD1, SLC29A1, GABBR1, KAT2A, TCF12, SRRM2, TFAP4, CEP68, LAMA5, BCR, LRP1, RFX7, FURIN, LUC7L, PAX6, AGO1, ZNF117, BRWD1, TMEM147-AS1, PACSIN3, HMGN1, ZNF507, ARHGEF10L,
ADCY6, CLEC5A, KREMEN2, ZDHHC4, EEF1AKMT3, PPP1R17, CCT8L2, ANP32B, PRKCSH, KLHL23, PAXIP1, BANP, ESPL1, MCM6, TCF20, GTF2H5, KRT32, GEMIN4, GPX7, SNRPD3, DLX5, FIRRM, IPO8, ZBED1, KIF13A,
MMP14, RCC1L, GOLGA8A, GALNT12, IGHMBP2, ZNF702P, PDE4A, FGFR3, TOR3A, PHB2, TDRD12, CTSB, ZNF767P, PDE9A, MRPS14, PRKD3, CHD1L, B4GALNT1, PLA2R1, SNRNP70, APBA2, ACTN1, BMP1, ZNF500, CCDC85B,
CD5, AZU1, TPTE, LRRC14, KRT13, TXNRD3, KLRC3, IFNB1, TRMU, BRD1, RIBC2, GGA2, PAX9, ANGPTL4, AGTR2, EGLN1, TNFRSF1A, DGS2, LGR5, ELK3, RAB36, ANP32A, ALAS2, SETD1A, SRF,
GALE, RAB23, GPR162, CBY1, ANAPC2, RHPN1-AS1, ATXN10, PRR11, ADA, NCAM1, MYH11, POLI, KRT36, ENTPD3, EFS, PDGFC, INTS15, KAT6A, DENND4B, EGFL7, B3GALT5, WDR73, CDK10, GRIN2B, KNOP1,
TUG1, E4F1, LMF1, EFHC2, KLHL9, RECQL4, CRYGB, POLR1E, INTS3, OSBP2, P2RX2, PGM5, OPLAH, ABCG2
